GS-6201
Homo sapiens, Enrichr library LINCS L1000 Chem Pert Consensus Sigs

Set type: genes differentially expressed after treatment with a drug or compound
Resource: https://maayanlab.cloud/sigcom-lincs/#/Download

Up-regulated or higher (244):
ABHD4, ADD3, AGR2, AKAP7, ALDH1A3, ALDH5A1, ALOX5, ANXA1, AOC1, AREG, ARID4B, ASRGL1, ATF5, ATG3, ATP6V1D, B3GNT2, BACE1, BAX, BBS1, BEX1, BIK, BMP4, BRD3, CA2, CALCOCO2,
CAMK2N1, CCNB1IP1, CCNE2, CD200, CDC42, CDK5RAP2, CEACAM5, CEACAM7, CHN2, CLDN10, CLEC11A, CLIC5, CLIP3, COG2, COL1A2, COL4A1, COL4A2, COL6A1, COL6A2, COL6A3, COPS5, COX5A, COX7A1, CPT1A, CPVL,
CRIP1, CRIP2, CTSH, CUX1, CYCS, CYTH2, DHFR, DHRS3, DHX40, DLD, DLST, DNAJA3, DPY19L4, ECHDC2, ECI2, EEIG1, EGR1, ELP1, EMP1, EPHX1, EPN2, FAM107A, FBXW2, FGFR1, FGFR4,
FKBP10, FNBP1, FOXJ3, FRZB, FSTL1, FXYD2, GADD45G, GALNT12, GEM, GINS1, GNA11, GPRC5A, GRB14, GRHPR, HLA-DMB, HMG20B, HMOX1, HOXB2, HOXB6, HOXB7, HOXC6, ID2, IDH2, IDH3A, IGFBP2,
IPO13, ITGA5, ITIH5, ITM2A, ITM2C, JARID2, JPT2, KDM3A, KLF4, KLK6, KRCC1, LACTB2, LAMA3, LAMA4, LARP6, LEFTY1, LMNB1, LMO2, LSM5, LST1, LTBP3, LY86, MAFB, MAL, MBNL1,
MBOAT7, MCM6, METAP2, MFGE8, MINDY1, MMP12, MRPL49, MRPS2, MS4A6A, MSH2, MTUS1, MUC5B, MYB, NACC2, NDUFA3, NDUFAB1, NFAT5, NFATC1, NID1, NOSIP, NPIPB3, NPTX2, NQO2, NRGN, NRN1,
NT5E, NUDT11, NUP58, PAPSS2, PCLAF, PDGFD, PI3, PIK3C2B, PLA2G4C, PLAGL1, PLBD1, PLIN2, PMP22, PNMA2, POLE3, PRKAR2B, PRNP, PROM1, PRPF3, PRPF4, PSAT1, PSMC6, PTGS2, PUF60, PXMP2,
RAB11A, RABGGTB, RAP1GAP2, RASA4, RBM34, RGCC, RGS10, RGS5, RHCG, RNF11, RNF125, RNF130, RNF138, RRS1, RUFY1, SALL1, SATB2, SERINC5, SERPINB9, SERPINE2, SGCB, SGK1, SH2B3, SH3YL1, SLC35A3,
SLC3A1, SLC47A1, SMAGP, SMC1A, SPARC, SRGN, SSBP2, ST18, ST3GAL1, STC2, SYT1, TARBP1, TBC1D31, TBC1D9B, TCTA, TEX10, TFPI, TFPI2, TFPT, TGFBI, TGFBR2, TIAM1, TIPARP, TLR4, TMEM176B,
TMEM87A, TNFAIP3, TOMM20, TPM4, TSC22D1, TSPAN12, TUBB2A, UBR7, UCHL1, UQCRH, VCAM1, WDTC1, ZBTB10, ZBTB16, ZBTB18, ZNF274, ZNF329, ZNF423, ZSCAN18

Down-regulated or lower (248):
ABCF1, ACAT2, ACKR3, ACSL5, ACTG2, ADGRG6, ADH1B, ADIPOQ, AFP, AHSG, AKR1C2, AKR7A2, ALB, AMDHD2, ANO10, ANXA3, AP1M2, APOB, APOBEC3B, AQP3, ARAP2, ARG1, ARG2, ATF3, ATP2B1,
AUTS2, AZGP1, BACE2, BASP1, BCAP31, BMP2, BTG1, C4BPB, CALML5, CANT1, CCN1, CCR7, CD320, CD40, CD63, CD74, CD86, CD8A, CDH1, CETN2, CFB, CGA, CHP1, CHRDL1, CIDEC,
CKAP4, CLDN1, CLIC2, COCH, COL11A1, COL7A1, CORO1A, CPS1, CREB1, CREG1, CSGALNACT1, CSRP1, CST7, CXADR, CXCL2, CYP1B1, DCXR, DERA, DGKI, DHCR7, DIO1, DIPK1A, DPP4, DUSP5, EFEMP1,
ELF4, ETS2, EXT1, F3, FAM50A, FGFR2, FHL1, FHOD3, FKBP11, FLG, FLRT3, FOLR1, FST, GALNT3, GATA2, GBP1, GCAT, GNAI1, GSDME, GZMA, GZMB, HAL, HNMT, HPGD, HSPA1A,
ID1, IFI44L, IFITM1, IFITM3, IKZF1, IL2RG, IL32, ILK, INPP5A, IRAK1, IRF1, ISG15, JAG1, JCHAIN, KDELR2, KIF5B, KLK2, KRT14, KRT15, KRT16, KRT17, KRT19, KRT23, KRT5, L1CAM,
LCP1, LDOC1, LGR4, LIMCH1, LIMK2, LPCAT1, LRRC15, LRRN3, LTF, LUM, MAGEA3, MARCKS, MCAM, MCTP1, MECOM, MED1, MEIS2, MICALL1, MME, MOCOS, MOSPD1, MREG, MSMB, MXRA7, NCF2,
NDNF, NEFH, NELL2, NKX3-1, NOL3, NR3C1, NSDHL, NTS, OASL, OGFRL1, ORM1, P4HB, PARP8, PCP4, PDGFC, PEBP1, PECR, PEG10, PFN1, PGC, PID1, PIGB, PIK3CD, PIK3IP1, PIP,
PLA2G2A, PLAC8, PLEKHA5, PLS3, PLXNC1, PON3, PPP3CA, PSCA, PTN, PTPRC, PYCARD, RALA, RBP4, RND3, RNF128, ROBO1, RPL10, RPP38, RRAGA, RTL8A, RTL8C, S100A2, SAMD4A, SCUBE2, SDC1,
SEMA3C, SEMA3F, SERPINB2, SFN, SFRP1, SFRP4, SIK1, SIRT3, SLC10A3, SLC1A1, SLC25A1, SLC25A14, SLC38A1, SLC39A14, SLC75A1, SMAD1, SMARCA1, SNAP25, SNX7, SOWAHC, SPP1, SPRED2, SPTSSA, SSR4, SSX1,
ST6GALNAC2, STK10, STK26, TAGLN, TAX1BP3, TBX3, TCAF1, TCIM, TENT5A, TF, THBS1, TMEM45A, TP63, TPSB2, TRIM29, TSPAN13, TUBA4A, TYRP1, UBE3C, UFM1, VAMP8, VNN1, ZNF395
